Organism: Homo sapiens
Source: Enrichr library SysMyo Muscle Gene Sets
Set type: genes differentially expressed in disease samples or models against controls
Resource: http://sys-myo.rhcloud.com/

Down-regulated or lower (299):
MYH7, SLC4A7, PATJ, MAN2A1, FZD2, MTSS2, FST, CHRAC1, JAGN1, TNNC2, TUBB2A, VKORC1, TPM2, HEXA, DGCR2, OXCT1, SPPL3, SLC7A5, CTNNA1, SEC61A1, PHLDB2, XIST, ACTB, MYOD1, EI24,
RBBP4, PCK2, WNT10A, STK11IP, EIF2S2, TMEM126A, TUBB6, IGFBP5, PLEC, THOP1, RPL13A, RB1, WFS1, HMGA2, NKAIN1, SCX, PDGFRB, ARF1, PCYT2, TUBB3, SERPINF1, ZFP36L1, DHX15, ACAT2, WWTR1,
VPS29, EIF1, CDC42, VAMP5, TLN1, ARGLU1, ATF6, UQCR10, MRPS21, SLC35E4, PSME1, SLC3A2, SELENOS, MYBPH, MSMO1, PDLIM4, LRRC8A, UBAC2, TRAF4, NRAS, VCL, FKBP10, SOX11, EBP, WSB2,
COX6A2, TGIF1, CD82, ACTN1, TIA1, AP3D1, RBM38, BCAT2, BDNF, RHOQ, ACTA2, GADD45A, CLTC, SLIRP, MRPL54, ADCY7, PPID, FGFR1, CHRNA1, ARHGEF1, CACNA1S, COMMD9, RETREG1, USO1, DLGAP4,
LIMA1, AGL, CRABP2, FMR1, ANTXR2, GARS1, FYN, NPDC1, MYL4, HRAS, CTBP1, CDH15, CERS2, STRN3, TRP53INP2, ELOF1, ZFP207, ATP1A1, QKI, MYOG, PSAT1, BID, LMNA, SLC6A6, FASN,
ACLY, TSPAN32, EFHD1, ARHGAP1, MIA2, WNK1, CASQ2, NARS1, CACNG1, EGR1, MYL12B, IDH1, MTCH1, MYH3, GATM, TPP2, NSDHL, SH3BGRL, DGAT1, NID2, ANKRD2, NDUFB6, TGFB3, LDLR, KDELR2,
ABLIM1, CAV3, SMARCE1, IGFBP2, AKT2, DAP, PTGES3, BNIP2, XRN2, CMPK1, GLRX3, CNN3, RPL7L1, DYNLRB1, VASP, SMARCB1, MYL6B, TIMP2, COX7B, NCOR2, MACF1, TNNC1, SF3B5, ST3GAL4, CSRP1,
KMT2E, PEX19, SLC29A1, TUBA1A, TOP2B, IER2, SEC61B, BRI3, NISCH, G0S2, YWHAQ, LOXL1, FKBP9, MVD, SFRP2, RBBP7, FYRD1, CYP51A1, GTF3C2, DAZAP2, SMIM7, SHROOM3, PDLIM1, LMO7, TRIM13,
ASL, YWHAB, RRAGC, FHOD3, MTHFD2, APRT, TGFB2, IGFBP6, BCL7C, PTOV1, CNN2, MPC2, ANK1, DDR1, FNDC1, RAPSN, SPTBN1, HMGCS1, CHRNB1, NDE1, COPE, BAIAP2L1, MRPL42, ARL6IP5, BOP1,
HES6, OGN, ATP5F1E, TMBIM1, SLC12A2, IARS1, DCAF13, EIF4G2, LAMB2, ANKRD1, ZDHHC16, UBXN6, TNNI1, CRIP2, AHNAK, PUF60, CDKN1A, HERPUD1, DGCR6, BIN1, KLF5, POPDC3, JPT1, C1QTNF3, SCD5,
AP2M1, SQLE, ACTN3, ATP11A, ETNK1, ADAM19, ALDH18A1, ATF4, PRMT1, ACTC1, DNAJC13, GM11964, SP3, MYH1, UQCC2, ZZZ3, GLUD1, AKT1, HM13, RNF149, TSPAN8, TGFB1, DEGS1, IFT20, HNRNPL,
ID1, CCND3, SLC38A2, SMARCA4, MAP7D1, SND1, 2810428I15RIK, DHCR24, YWHAE, ARPC1B, WHR1, DHCR7, ATXN2, ATP5F1D, GNB2, NAB2, RELL1, TANK, PTTG1IP, NDUFS2, NUDT9, CCN4, SEC13, PDCD4

Set: MGS246 C2c12 myotube d6 diff v d3 diff GSE4330
Study: GSE4330
